Tadalafil_SW 1271
Homo sapiens, Harmonizome dataset Tahoe Therapeutics Tahoe 100M Perturbation Atlas

Tadalafil perturbation in SW 1271 cell line (Tahoe Therapeutics)

Set type: drug perturbation
Association: gene-drug perturbation associations by differential expression of gene following drug perturbation
Measurement: gene expression by RNA-seq

Increased expression (100):
- FNDC3B (fibronectin type III domain containing 3B)
- IGFBP3 (insulin like growth factor binding protein 3)
- ZNF292 (zinc finger protein 292)
- PTK2 (protein tyrosine kinase 2)
- ERO1A (endoplasmic reticulum oxidoreductase 1 alpha)
- EGFR (epidermal growth factor receptor)
- CTNNA1 (catenin alpha 1)
- APBB2 (amyloid beta precursor protein binding family B member 2)
- SEMA3A (semaphorin 3A)
- CNOT2 (CCR4-NOT transcription complex subunit 2)
- ADAM17 (ADAM metallopeptidase domain 17)
- ESYT2 (extended synaptotagmin 2)
- THSD4 (thrombospondin type 1 domain containing 4)
- ELL2 (elongation factor for RNA polymerase II 2)
- PARD3 (par-3 family cell polarity regulator)
- MCTP1 (multiple C2 and transmembrane domain containing 1)
- LPP (LIM domain containing preferred translocation partner in lipoma)
- USP3 (ubiquitin specific peptidase 3)
- UBE2E1 (ubiquitin conjugating enzyme E2 E1)
- DNER (delta/notch like EGF repeat containing)
- BIRC3 (baculoviral IAP repeat containing 3)
- SRGAP1 (SLIT-ROBO Rho GTPase activating protein 1)
- GSK3B (glycogen synthase kinase 3 beta)
- NAMPT (nicotinamide phosphoribosyltransferase)
- BIRC6 (baculoviral IAP repeat containing 6)
- NPEPPS (aminopeptidase puromycin sensitive)
- PBX3 (PBX homeobox 3)
- NAV3 (neuron navigator 3)
- FLNB (filamin B)
- PSMD14 (proteasome 26S subunit, non-ATPase 14)
- TRIO (trio Rho guanine nucleotide exchange factor)
- PALM2AKAP2 (PALM2 and AKAP2 fusion)
- PAG1 (phosphoprotein membrane anchor with glycosphingolipid microdomains 1)
- OXSR1 (oxidative stress responsive kinase 1)
- ANKRD11 (ankyrin repeat domain 11)
- NPTN (neuroplastin)
- RBM26 (RNA binding motif protein 26)
- DTNA (dystrobrevin alpha)
- IL1RAP (interleukin 1 receptor accessory protein)
- INSIG2 (insulin induced gene 2)
- TBL1XR1 (TBL1X/Y related 1)
- NBAS (NBAS subunit of NRZ tethering complex)
- NHSL1 (NHS like 1)
- FMNL2 (formin like 2)
- KCNMA1 (potassium calcium-activated channel subfamily M alpha 1)
- ATXN1 (ataxin 1)
- INSIG1 (insulin induced gene 1)
- HMGA2 (high mobility group AT-hook 2)
- PYGL (glycogen phosphorylase L)
- HSPH1 (heat shock protein family H (Hsp110) member 1)
- HSPA9 (heat shock protein family A (Hsp70) member 9)
- FXR1 (FMR1 autosomal homolog 1)
- TTK (TTK protein kinase)
- NALCN (sodium leak channel, non-selective)
- DPYD (dihydropyrimidine dehydrogenase)
- WAC (WW domain containing adaptor with coiled-coil)
- FOXO3 (forkhead box O3)
- NEK6 (NIMA related kinase 6)
- AHNAK (AHNAK nucleoprotein)
- BICD1 (BICD cargo adaptor 1)
- MARCKS (myristoylated alanine rich protein kinase C substrate)
- RTN4 (reticulon 4)
- PHLDA1 (pleckstrin homology like domain family A member 1)
- DYRK1A (dual specificity tyrosine phosphorylation regulated kinase 1A)
- LRRFIP1 (LRR binding FLII interacting protein 1)
- ERRFI1 (ERBB receptor feedback inhibitor 1)
- PLOD2 (procollagen-lysine,2-oxoglutarate 5-dioxygenase 2)
- RBM6 (RNA binding motif protein 6)
- NFAT5 (nuclear factor of activated T cells 5)
- TFG (trafficking from ER to golgi regulator)
- FNDC3A (fibronectin type III domain containing 3A)
- MAP3K2 (mitogen-activated protein kinase kinase kinase 2)
- DNAJC10 (DnaJ heat shock protein family (Hsp40) member C10)
- CNOT8 (CCR4-NOT transcription complex subunit 8)
- KIF16B (kinesin family member 16B)
- RAI14 (retinoic acid induced 14)
- QKI (QKI, KH domain containing RNA binding)
- AHR (aryl hydrocarbon receptor)
- ARHGEF28 (Rho guanine nucleotide exchange factor 28)
- PDGFA (platelet derived growth factor subunit A)
- PPFIBP1 (PPFIB scaffold protein 1)
- NAA35 (N-alpha-acetyltransferase 35, NatC auxiliary subunit)
- UBP1 (upstream binding protein 1)
- SNX9 (sorting nexin 9)
- IBTK (inhibitor of Bruton tyrosine kinase)
- EIF3E (eukaryotic translation initiation factor 3 subunit E)
- SVIL (supervillin)
- MARCHF7 (membrane associated ring-CH-type finger 7)
- NR3C1 (nuclear receptor subfamily 3 group C member 1)
- MKLN1 (muskelin 1)
- MAP4K4 (mitogen-activated protein kinase kinase kinase kinase 4)
- ASXL1 (ASXL transcriptional regulator 1)
- KDM6A (lysine demethylase 6A)
- RNF145 (ring finger protein 145)
- BTRC (beta-transducin repeat containing E3 ubiquitin protein ligase)
- DLG1 (discs large MAGUK scaffold protein 1)
- PGGT1B (protein geranylgeranyltransferase type I subunit beta)
- ATXN2 (ataxin 2)
- ATP2B1 (ATPase plasma membrane Ca2+ transporting 1)
- MORF4L1 (mortality factor 4 like 1)

Decreased expression (100):
- HSP90AA1 (heat shock protein 90 alpha family class A member 1)
- VIM (vimentin)
- SMYD3 (SET and MYND domain containing 3)
- GOLGA4 (golgin A4)
- TAF1D (TATA-box binding protein associated factor, RNA polymerase I subunit D)
- HNRNPH1 (heterogeneous nuclear ribonucleoprotein H1)
- LOC112694756 (uncharaterized LOC112694756)
- NIPBL (NIPBL cohesin loading factor)
- POLR2A (RNA polymerase II subunit A)
- LDHA (lactate dehydrogenase A)
- RPLP1 (ribosomal protein lateral stalk subunit P1)
- CENPF (centromere protein F)
- TPT1 (tumor protein, translationally-controlled 1)
- HSP90B1 (heat shock protein 90 beta family member 1)
- NUCKS1 (nuclear casein kinase and cyclin dependent kinase substrate 1)
- CENPP (centromere protein P)
- ANKRD28 (ankyrin repeat domain 28)
- CBFA2T2 (CBFA2/RUNX1 partner transcriptional co-repressor 2)
- PABPC1 (poly(A) binding protein cytoplasmic 1)
- SQSTM1 (sequestosome 1)
- RPL15 (ribosomal protein L15)
- ANO6 (anoctamin 6)
- HNRNPA2B1 (heterogeneous nuclear ribonucleoprotein A2/B1)
- DEK (DEK proto-oncogene)
- YBX3 (Y-box binding protein 3)
- TAS2R14 (taste 2 receptor member 14)
- FER (FER tyrosine kinase)
- STAT1 (signal transducer and activator of transcription 1)
- PNRC1 (proline rich nuclear receptor coactivator 1)
- RPS12 (ribosomal protein S12)
- NFE2L2 (NFE2 like bZIP transcription factor 2)
- GAPDH (glyceraldehyde-3-phosphate dehydrogenase)
- DSCAM (DS cell adhesion molecule)
- SRRM2 (serine/arginine repetitive matrix 2)
- IARS1 (isoleucyl-tRNA synthetase 1)
- TOP2A (DNA topoisomerase II alpha)
- KTN1 (kinectin 1)
- GNAS (GNAS complex locus)
- KPNB1 (karyopherin subunit beta 1)
- ZC3H13 (zinc finger CCCH-type containing 13)
- ANKRD12 (ankyrin repeat domain 12)
- DYNC1H1 (dynein cytoplasmic 1 heavy chain 1)
- VMP1 (vacuole membrane protein 1)
- ERBIN (erbb2 interacting protein)
- SET (SET nuclear proto-oncogene)
- RRBP1 (ribosome binding protein 1)
- BDP1 (BDP1 general transcription factor IIIB subunit)
- NUP98 (nucleoporin 98 and 96 precursor)
- SON (SON DNA and RNA binding protein)
- CPNE1 (copine 1)
- PRRC2C (proline rich coiled-coil 2C)
- PDE4D (phosphodiesterase 4D)
- CALU (calumenin)
- WDR45B (WD repeat domain 45B)
- UACA (uveal autoantigen with coiled-coil domains and ankyrin repeats)
- RPL36 (ribosomal protein L36)
- TFRC (transferrin receptor)
- TPX2 (TPX2 microtubule nucleation factor)
- RAD51B (RAD51 paralog B)
- IFIH1 (interferon induced with helicase C domain 1)
- RPL9 (ribosomal protein L9)
- PCBP2 (poly(rC) binding protein 2)
- FUS (FUS DNA/RNA binding protein)
- NFKBIZ (NFKB inhibitor zeta)
- SOD2 (superoxide dismutase 2)
- PPFIA1 (PPFI scaffold protein A1)
- FBXL7 (F-box and leucine rich repeat protein 7)
- WNK1 (WNK lysine deficient protein kinase 1)
- BRD2 (bromodomain containing 2)
- UBB (ubiquitin B)
- TTC3 (tetratricopeptide repeat domain 3)
- ZC3H6 (zinc finger CCCH-type containing 6)
- TPR (translocated promoter region, nuclear basket protein)
- DSTN (destrin, actin depolymerizing factor)
- ASPM (assembly factor for spindle microtubules)
- DCAF7 (DDB1 and CUL4 associated factor 7)
- KIF20B (kinesin family member 20B)
- NPM1 (nucleophosmin 1)
- AHCTF1 (AT-hook containing transcription factor 1)
- H3-3B (H3.3 histone B)
- RPS17 (ribosomal protein S17)
- EIF5B (eukaryotic translation initiation factor 5B)
- OGA (O-GlcNAcase)
- TUBB4B (tubulin beta 4B class IVb)
- RPL35 (ribosomal protein L35)
- VPS13A (vacuolar protein sorting 13 homolog A)
- BRD8 (bromodomain containing 8)
- RPL26 (ribosomal protein L26)
- MAN2A1 (mannosidase alpha class 2A member 1)
- BCAS3 (BCAS3 microtubule associated cell migration factor)
- GOLGB1 (golgin B1)
- KMT2A (lysine methyltransferase 2A)
- ASNS (asparagine synthetase (glutamine-hydrolyzing))
- BRD4 (bromodomain containing 4)
- YEATS2 (YEATS domain containing 2)
- SSH2 (slingshot protein phosphatase 2)
- B2M (beta-2-microglobulin)
- RACK1 (receptor for activated C kinase 1)
- RPS20 (ribosomal protein S20)
- AKAP9 (A-kinase anchoring protein 9)
